Organism: Rattus norvegicus
Source: Enrichr library DrugMatrix
Set type: genes differentially expressed in rat or human cells and tissues after a compound
Resource: https://ntp.niehs.nih.gov/drugmatrix/

Up-regulated or higher (325):
Scp2, Klf6, Cks1b, Use1, Cept1, Wdr12, Psmd2, Tubb4b, Col4a1, Cth, Rack1, Rpl39, Fabp7, Urod, Abcb11, Uso1, RGD1564906, Pccb, Ephx2, Alb, Plekhb1, Macrod1, Ppp2r1b, Havcr1, Mtarc2,
Hadh, Hnrnpa1, Cycs, Nr1h4, Slc25a25, RGD1565889, Cldn3, Atp5mc2, Prps1, Baat, Cyb5a, H1f0, Tnfrsf12a, Vdac2, Clk4, Ctsl, Maob, Cfl1, Dohh, Suclg1, Sult1e1, Pkdcc, Fam98a, Vps29, Wbp2,
Inhbe, Echdc1, Acadvl, Slc38a2, Cebpa, Mrpl15, Zfp189, Tcp1, Ssr2, Psme1, Dstn, Pdia4, Guk1, Enpp2, RGD1563521, Sod1, Emc10, Cp, Acly, Gstm1, Ldha, Trappc13, Pgcka1, Cops4, Insig2,
Apoa5, Sephs2, Psma4, Rpl12, Tcea3, Clpx, Slc10a1, Ndufb11, Ehhadh, Dhtkd1, Ndufa5, Grpel1, Sec23b, Ugdh, Acsl4, Enc1, Crem, Psmc2, Slc27a2, Cisd1, Snx5, Glyatl2, P4hb, Rheb, Bckdhb,
Tmed7, Cyp51, Rps19, Bri3, Ethe1, Secisbp2l, Cpt2, Nme1, Pdlim1, Pitpnb, Hnrnpk, Sar1b, Cyp2e1, RGD1561181, Prelid1, Lurap1l, Rps6, Dus1l, Lrp11, Canx, Shmt2, Slc6a13, Srsf5, Nudt4, Acox1,
UGT1A6, Ndufs7, Fasn, Rab11a, Plrg1, Osbpl9, S100a16, Chka, Nudt21, Orm1, Hmgcr, Cyp3a23-3a1, Etf1, Acads, Rad23b, Gars1, Sds, Timm23, Sec11a, Pgk1, Gstt3, Cyp7a1, C4bpa, Slc22a18, Acsm2,
Atp5f1d, Gck, Psma1, Rpl10, G3bp2, Hmga2, Ube2g2, Btg2, Nr1i2, Pck1, Pbld1, Me1, Slc2a2, Srsf11, Cyp3a18, Ube2b, Sccpdh, Decr1, LOC302085, Csad, Sephs1, Serpind1, SULT1C1, Polg2, Gc,
Adora3, Gadd45a, Sdcbp, Hprt1, Fmo5, Tfg, Psmb7, Tbca, Trim28, Retreg1, Cidea, Pgam1, Cfap20, Tmem205, Npm1, Ap2m1, Pawr, Herpud1, Eif4a1, Adtrp, Msmo1, Calm2, Zfp354a, Tfrc, Selenof,
Ldhal1, Acadm, Stradb, Cdkn1a, Eif5, Crot, Cyp2c22, Mapk6, Babam2, Hao2, Mbl1, Abcc2, Arl8b, Sec22b, Cd36, Acaa1b, Gfm1, Med25, Mrpl28, Tsc22d3, Myh9, Lamp2, Adi1, C1qbp, Ndufb10,
Ppcs, Nlgn2, Nipsnap3a, Clu, Cox5a, Slc16a1, Psma6, Acsl1, Mrps7, Cd63, Sc5d, Rpsa, Rps20, Emc3, Akr7a3, Nupr1, Ddx27, Hsd3b7, Slc37a4, Il1rap, Pgrmc1, Nek6, Ahcy, Minpp1, Ivns1abp,
Rarb, HSD3B, Cyp2c6, Itpa, Txn1, Kctd6, Papolb, Timcc, Tat, Hspe1, Hspb8, Hmgcs1, Tmed2, Vdac3, Ppp2ca, Rnf139, Akr1d1, Rapgef5, Phb2, Cib2, Tmem14c, Prdx1, Acaa2, Acta2, Apoa2,
Ppp1r3c, Atp1b1, Pdia3, Ddc, Timm13, Uqcrc2, Hadhb, Hsd17b2, Stat3, Ugt2b15, Cxadr, Golga7, Pnrc1, Copa, Ubald1, Pemt, Pnpla2, Serpina10, Mpst, Puf60, Pigr, Camk1, Acadl, Dlat, Tpm4,
Ppp1cb, Retsat, Depp1, Comt, Acsl3, Tent2, Tsku, Gdi2, Psmc1, Gsta2, Tacr1, Ddx24, Ephx1, Fmo3, Tarbp2, Pttg1ip, Vmp1, Klf9, Nedd8, Idh3g, Tob2, Serpina3n, Glod5, Atp5pb, C4bpb

Down-regulated or lower (275):
Nop10, Fads1, Gabarap, C9, Ccdc126, Icam1, Cyp2c11, Pon2, Serpina3c, Dcxr, Rbp1, Vtn, Gstp1, Rpl6, Carhsp1, Mtarc1, Mgat3, Itih4, Gnmt, Smim14, Hrg, Fbxo9, Gls2, Ttn, Ndufb7,
Abcc6, Kdelr1, Fgb, Hsd17b10, Zfp638, Apoa1, Zfp36l1, Nlrp6, Metap1, Sparc, Zfp277, Bach1, Esd, Tsc22d1, Pgap6, Adhfe1, Ibsp, Gamt, Vegfa, Ciao2a, Lamtor4, Mgat4b, Clp1, Rps3a, Stap2,
Clta, Rcl1, Grhpr, Clcn1, Ndufs6, Ninj1, Cdo1, Acss2, Ifngr1, Zfhx4, Rarres2, Agpat2, Spp2, Papss2, Ankrd46, Id3, Syvn1, Mif, Atp5f1a, Azgp1, Cyp2a2, Cfi, Selenop, Pxmp2, Cyp4f6,
Uqcrh, Sert1, Eef1b2, Dgat2, Sdhb, Oaf, Ptpn21, Akap4, RGD1565157, Agt, Hmgb1, Kcna2, Krcc1, Etfb, Pacc1, C1h19orf12, Selenbp1, Kank1, Lrp1, Cdh1, Slc38a4, Amfr, Serpina3m, Cox7b, Cdc42,
Fam162a, Cpb2, Stat2, Inpp5d, Mpnd, Eci3, Ndfip1, Kmo, Nrep, Atp6v0b, Pmvk, Glul, Mrps28, LOC120101643, Ces1c, Pc, Upb1, Nit1, Zc3h15-ps3, Ei24, Nit2, Cd74, Smpdl3a, Aif1, Tmem208,
C1qa, Fbp1, G0s2, Acox2, Ywhag, Pabir1, Cmtr1, RT1-Da, Pyroxd2, Rpl29, Tspan31, Psmb3, Ran, Luc7l2, Stac3, Prkd3, Fabp1, Tgoln2, Rnase4, Tpt1, Prph, C1s, St3gal6, G6pc1, Trap1,
Cyp1a2, Tmbim6, Isca2, Slc22a7, Pnp, Ybx1, Ca5a, Klkb1, Hspa8, Apoe, Itih3, Amacr, As3mt, Hexa, Rps5, Kdelr2, Rps17, Osgin1, Tst, Hspa5, Vkorc1, Rab5if, Rps8, Nsdhl, Rps15,
Psenen, Msrb1, Chpt1, Smad5, Srd5a1, Dnase1l3, Ppif, Hypk, Rab3ip, Ang, Ybx3, Hp, Aldh6a1, Sult2a1, Ftcd, Rps7-ps20, RGD1309362, Man1a1, Gcgr, Adh1c, Cideb, Dlc1, Napa, Map2k5, Gucy1b2,
CES5, Sult1a1, Avpr1a, Proc, Ca3, F10, Rpl35a, Atp5f1c, Slc19a2, Lcat, Pecr, Ltbp4, Ndufa3, C1qb, Popdc2, Slc25a30, Tmem150a, Cops9, Sdc2, Grn, Churc1, Igfbp3, Apcs, Fam120a, Lypla1,
Prodh1, Atp5mc1, Bkgd, Atp5mc3, Cxcl12, Zfyve21, Sqor, Fmo1, Ip6k1, Rpl32, Gsta3, Slpi, Hacl1, Nr1h3, Aadat, Cd302, Slco2b1, Dpys, Arap1, Gbe1, Tm9sf2, Eef1g, Ndufs2, Aldh3a2, Os9,
Anapc11, Ccl6, Tpcn1, Dhrs3, Serping1, Mcee, Plg, Ppdpf, Glrx3, Asgr1, Id2, Tmem183a, Pon1, Mat1a, Rida, Mgst1, Lipc, Fetub, Fth1, Asgr2, C3, Ctdsp1, Pts, Psmb4, Atp5mf

Gene set: Benzoic Acid-1700 mg/kg in CMC-Rat-Liver-3d
